Organism: Homo sapiens
Source: CM4AI KOLF21J CRISPRi Gene Perturbation Atlas, Harmonizome

Up-regulated genes (217):
ZNF99, MYPN, STRC, MYH15, CFAP65, ZHX3, NPIPB9, GAD2, IL12RB1, SCYL1, MAGEB1, ACKR2, KISS1, MARK2, RBM44, DNAJB13, TMEM176A, ALX1, PJA2, FGD4, NOL12, WFDC13, TMEM147, GYS2, SCAI,
MS4A6E, MESP1, SEPTIN10, ECM1, INPP5F, UPB1, FUT3, CEP295NL, TP53I13, NTSR2, AIDA, ANKRD17, AKR1C2, WNT9B, NPAP1, CYP2A6, CFAP61, GPR35, CLEC2A, TMPRSS7, SLC2A5, HTR2C, TUBAL3, C1orf202, NUTM2D,
RASL10A, PTDSS1, TAF9B, ANXA2R, ABCA10, MS4A4E, C11orf96, SULT2A1, GPRC6A, TNFRSF1B, IHO1, OR52A5, MISP3, CATSPERQ, SAMD5, AANAT, RAB14, PELP1, TEX46, FOXC1, KYNU, PNMA2, CPZ, YBX2, GRIN3B,
IKZF4, CA4, CRYBB3, ASB12, LGR6, TNNC2, PANO1, IFIT1B, KCNH1, PSMA8, MCCD1, TMEM191C, LTBP2, TRPM1, NKAPL, TBC1D22A, SERPINF2, DUSP2, MCM3, OR2H2, TRIM74, IL40, FAM240C, EDN3, PANK1,
SLC17A8, SLC22A13, PCDH9, IRF7, ASB9, CFAP74, MUC4, FAM187B, DDX50, CYP4A22, GOLGA7B, FMO1, TLR5, ADRB2, RGPD1, MEIKIN, SPEF1, PNP, TRMT9B, LGALS7B, PTPRQ, NTN5, TMC3, PLIN4, STAC3,
SERPINA5, ANKRD60, DUSP8, FCN3, PCDH11X, CYB561D1, C2CD5, ALPK2, TSPAN19, SH2D6, DSG4, PLCD4, LHX2, USP14, YIPF7, ENOX1, CARNS1, PNMA8C, SPACA9, ABO, ATP8B1, MAPK11, GYPE, FER1L6, ROPN1B,
GRAPL, PSD2, SMIM41, PSD4, XPNPEP2, SEPTIN6, BNIP3, CEP126, ANGPTL3, CALML6, RPA4, MAP3K19, GIMAP4, MBOAT4, IDUA, C10orf67, LAMB3, MRAP, CMKLR1, FCAR, SLC36A3, ANKRD30A, ACTL8, SMIM43, TP63,
RPL3L, NTNG2, LEP, LAT, CYP3A43, SLC16A11, TFPT, UCP1, LRRC38, FICD, FES, EBF2, LECT2, SYNPO2L, GZMM, CLCF1, MMP12, MAGED2, DNAI2, PARD6A, TDRD9, KCTD16, HLF, NTF3, KCNJ1,
LRRC45, HBA2, CBLIF, PROZ, ZMYND10, CATSPERD, RNASE11, SPATA9, LRRC73, CFAP97D2, CARS2, NR3C2, AIFM3, GSTT2B, CDHR3, BRMS1L, TNFRSF25

Silenced gene: SEC23B
